Organism: Homo sapiens
Source: CM4AI KOLF21J CRISPRi Gene Perturbation Atlas, Harmonizome

Up-regulated genes (388):
AARD, ABCB8, ABHD5, ABHD6, ACP6, ACTN3, ADAMTSL1, ADGRD1, AFG2B, AHR, AKNA, ALDH1A1, ALG12, AMMECR1L, ANKH, ANKRD18B, ANKRD52, ANTXR2, AP5Z1, APOBEC3B, ARAP1, ARL4D, ARRDC2, BPHL, BRF1,
BRSK2, BTBD17, C11orf68, C16orf46, C19orf81, C1orf115, C21orf91, C4orf46, C7orf78, C8orf34, C8orf88, CA14, CABP1, CAMK1G, CAMK4, CARD11, CASZ1, CATSPERD, CC2D1A, CCDC106, CCDC15, CCDC192, CCDC200, CCDC86, CENPT,
CHDH, CHRM2, CHST15, CIART, CIMIP5, CKAP4, CLN3, CLPSL2, CNNM1, COASY, COL10A1, COMMD10, CPPED1, CRY2, CRYZ, CUL4B, CUL5, CXCL6, CYP2C19, CYRIA, DAPK3, DBNL, DCAF12, DDX60L, DGAT1,
DGKA, DGKI, DIO1, DKKL1, DLGAP3, DNAAF3, DPH2, DPY19L4, DRD2, DTX1, DUSP28, DYNLT2, EDC3, EFHD2, EFNA2, EHHADH, EID2B, EIF5AL1, ELAC2, EMC4, EPHA2, EPHA4, EPHA7, ERF, EVA1C,
EXO5, F12, FAIM, FAM50B, FKBP15, FKBPL, FOXM1, FREM1, FREM3, FRRS1L, FSTL4, FTCDNL1, FZD4, GALNT16, GALNT4, GALNT5, GFAP, GLIS1, GLIS3, GPC2, GPR135, GPR157, GPR20, GREM1, GRK4,
GTF2F1, GTF3C5, GZMM, H2BC14, HAUS3, HGF, HLA-DPB1, HNRNPA1L2, HPS4, HRAS, HS3ST4, HSD11B1, HSD17B11, HSPBAP1, IDO1, IFI30, ING1, INHBA, INMT, INSIG1, IQCE, IQCJ, ITFG2, ITGB4, ITIH6,
IZUMO2, JADE2, KAT2B, KBTBD11, KCNC1, KCNJ14, KCNV2, KLF15, LCMT2, LDB3, LDLRAD4, LIPI, LRCH2, LRP4, LYRM1, LZTS1, MACIR, MANEA, MAP1LC3B, MAP3K14, MAPK13, MATN1, MBNL3, MDGA2, MED18,
METTL17, METTL18, MFN2, MGAT5B, MGMT, MICU3, MINDY4, MMP25, MORC2, MPP3, MROH1, MTFR2, MYRFL, MZF1, N4BP2L1, NBPF15, NBPF19, NCAM1, NDC1, NEXN, NHERF2, NIBAN2, NNT, NOD1, NPFFR2,
NPIPA2, NPIPA5, NPIPB11, NPIPB2, NRIP2, OGDHL, OLFM1, OPN3, OR52N5, ORC2, OSBPL7, P2RY11, PAMR1, PAPSS1, PARP6, PBK, PCED1B, PDE11A, PDE4A, PERP, PET117, PGLYRP1, PIP5KL1, PLAAT5, PLCL1,
PLEKHG4, PLOD1, PLVAP, PNPO, POMGNT1, PPIL3, PPWD1, PRELID3B, PRKAG2, PRNP, PROX1, PRPF3, PRX, PSD4, PTPRU, PUS7, R3HDM2, RABL2A, RABL3, RASAL1, RDH12, RFNG, RFXANK, RIBC2, RIC8A,
RNF32, RNLS, RPF1, RPP25, RPRD1B, RPS6KL1, RSPO4, RTL4, RUBCNL, RUFY1, SAXO2, SCAMP4, SCRN2, SEMA4G, SERPINB1, SETBP1, SETD9, SH3GL3, SH3GLB2, SH3RF3, SKIC2, SLC13A5, SLC16A4, SLC22A17, SLC22A25,
SLC25A12, SLC25A20, SLC25A42, SLC25A51, SLC27A3, SLC2A14, SLC31A2, SLC35F6, SLC39A8, SLC44A3, SLC5A9, SLCO2A1, SMARCA2, SMCO4, SMIM11, SMIM22, SNORC, SOD2, SORCS2, SPDYE18, SPICE1, SPINK9, SRSF8, SSR3, STK16,
STX19, STX1B, SUMF2, SUPT7L, SYDE2, SYP, SYT17, SYT9, TACO1, TAFA3, TATDN2, TBC1D8B, TBXAS1, TEAD4, TECPR1, TEK, TGM2, THBS1, TICAM1, TIGD7, TJP3, TLE1, TMEM141, TMEM169, TMEM216,
TMEM260, TMEM263, TMEM266, TMEM74, TMSB15A, TMSB15B, TMX4, TNFSF13B, TP53I3, TRAM2, TRIM21, TRIM23, TRIM36, TRIM45, TRIM62, TRMT5, TRMT9B, TSLIG2, TSPAN10, TSPO2, TTLL7, TTPAL, UBALD2, UFSP2, UPK1A,
UPRT, UQCC3, URM1, UTP4, VAMP1, VAMP4, VANGL2, VEPH1, VGLL3, VIPR2, VPS16, VWCE, WDR4, WRN, XDH, YDJC, YJU2, YJU2B, ZBTB34, ZBTB7C, ZCCHC8, ZKSCAN4, ZMYND11, ZNF223, ZNF232,
ZNF280B, ZNF304, ZNF311, ZNF416, ZNF423, ZNF527, ZNF543, ZNF549, ZNF628, ZNF713, ZNF746, ZNF79, ZNF805

Silenced gene: EXOC3
